LJP007 HA1E 24H-GSK-1059615-3.33
Homo sapiens, Enrichr library LINCS L1000 Chem Pert

Set type: genes differentially expressed after treatment with a drug or compound
Resource: https://clue.io/

Up-regulated or higher (50):
- CXADR (CXADR cell adhesion molecule)
- ADGRF5 (adhesion G protein-coupled receptor F5)
- FTH1 (ferritin heavy chain 1)
- GALC (galactosylceramidase)
- MAP4K4 (mitogen-activated protein kinase kinase kinase kinase 4)
- DDB2 (damage specific DNA binding protein 2)
- SLC25A6 (solute carrier family 25 member 6)
- ATP5MC2 (ATP synthase membrane subunit c locus 2)
- ETV1 (ETS variant transcription factor 1)
- DDIT3 (DNA damage inducible transcript 3)
- KCNN4 (potassium calcium-activated channel subfamily N member 4)
- PHIP (PHIP subunit of CUL4-Ring ligase complex)
- SULT1A1 (sulfotransferase family 1A member 1)
- N4BP2L2 (NEDD4 binding protein 2 like 2)
- TTC3 (tetratricopeptide repeat domain 3)
- CTDSPL (CTD small phosphatase like)
- ASPN (asporin)
- CLDN18 (claudin 18)
- ABCA1 (ATP binding cassette subfamily A member 1)
- PIGB (phosphatidylinositol glycan anchor biosynthesis class B)
- SPRED2 (sprouty related EVH1 domain containing 2)
- LOC100272216
- ZBTB35 (zinc finger and BTB domain containing 35)
- POSTN (periostin)
- CD44 (CD44 molecule (IN blood group))
- FEZ2 (fasciculation and elongation protein zeta 2)
- HSD17B2 (hydroxysteroid 17-beta dehydrogenase 2)
- RABGAP1L (RAB GTPase activating protein 1 like)
- PEG10 (paternally expressed 10)
- RTN1 (reticulon 1)
- TPP1 (tripeptidyl peptidase 1)
- STX1A (syntaxin 1A)
- RALGDS (ral guanine nucleotide dissociation stimulator)
- CDK19 (cyclin dependent kinase 19)
- AKR1C3 (aldo-keto reductase family 1 member C3)
- ITGB4 (integrin subunit beta 4)
- ARHGAP32 (Rho GTPase activating protein 32)
- HOXA5 (homeobox A5)
- STON1 (stonin 1)
- WDTC1 (WD and tetratricopeptide repeats 1)
- LOC100170939
- SFTPC (surfactant protein C)
- OLFM1 (olfactomedin 1)
- LETMD1 (LETM1 domain containing 1)
- YME1L1 (YME1 like 1 ATPase)
- DUSP6 (dual specificity phosphatase 6)
- IGF2BP3 (insulin like growth factor 2 mRNA binding protein 3)
- PNKP (polynucleotide kinase 3'-phosphatase)
- SOX4 (SRY-box transcription factor 4)
- IRS2 (insulin receptor substrate 2)

Down-regulated or lower (114):
AOC1, ID3, OLFM4, CXCL14, TNFAIP3, PALLD, NID2, SPRR1A, ESR1, PGM1, ASS1, IGFBP3, CD24, PAX8, FABP5, COL6A2, EPHA3, MSMO1, COL6A1, GBP1, LCN2, PLOD2, IGL, SERPINB3, KRT6B,
ID4, CKAP4, GPX3, CSRP1, SERPINB4, JPT1, IGFBP4, JCHAIN, RHOB, GGH, AK4, TFF3, NRN1, ATP1B1, TMEM45A, PNP, RCN1, S100A2, IGKV1-5, RDH11, SLC16A3, CD47, PI3, SFRP1, ENO1,
HSPB8, TSPYL5, PGK1, NTRK2, NFKBIA, CXCL6, S100A8, IGFBP2, LIPG, LY6D, BNIP3, CD14, S100A7, MAL, SERPINE2, STC2, SC5D, TMED2, UCHL3, P4HA1, FAM162A, DEFB1, TNC, CD58, ADAMTS1,
TPM1, SERPINA3, PKM, CA12, KRT14, XBP1, TACSTD2, MMP12, BPNT2, AQP3, CXCL12, CCNA2, EIF5A, CXCL5, G3BP1, SLC47A1, FAM216A, GYG1, LOC100505650, DHCR24, SPRR1B, KRT5, LOXL1, C3, PGAM1,
SELENOT, NDN, PDLIM4, HMGCS1, S100A9, IGHM, LMO4, PLPP3, CRYAB, IGFBP5, IGKC, PCP4, PPIC, SDC2
